Organism: Homo sapiens
Source: Enrichr library L1000 Kinase and GPCR Perturbations
Set type: genes differentially expressed after knockdown, knockout, mutation or overexpression of the named gene
Resource: https://clue.io/

Up-regulated or higher (300):
HOXB13, SLC25A40, SOCS1, VIL1, PSMA2, ZBTB1, SLC28A1, ANKFY1, GABRB1, CTNNBIP1, UCN, SCNN1B, ADGRV1, CDC123, CTLA4, COL5A3, GPR143, ATP5MC2, SEC14L5, HOXD3, SPATA2, EFNB1, ZNF337, TBX10, MAG,
MBD2, LIG3, WDR18, ZNF154, PCNX2, OR1E1, PON1, MAGEC1, GTF3C4, GRIA1, REG1CP, RSPH14, ZNF669, HSD17B1, CLEC1A, PREB, AGGF1, EYA3, ATP5PO, GAD2, SLCO1C1, WDR3, TAF5, COX7A2, GABRA2,
ZNF235, RNF8, ABHD4, RBM19, MAP3K11, ERC2-IT1, TMSB10, FRMD4A, HOXD9, LGALS14, LINC03124, TAS2R1, PLA2G12A, MAK, NCOA1, DHX32, ASF1A, KAT8, CMKLR1, MAN2C1, LMBR1L, CCDC181, CA6, DPY19L1P1, RHBDL1,
STRN, TCTN1, FSTL4, ZNF223, ERI3, NOP14, YWHAH-AS1, AIRE, CYTH4, ZNF44, TUBAL3, H3C1, HCN4, CEP85, USP22, NR1H4, EPS15L1, DDN, FMO5, PSORS1C1, SMIM7, NUDT7, MRPS11, IGBP1, PLA2G5,
VCPIP1, RELN, PAX4, HMGCL, IL4, EGF, SNED1, GBE1, PCDHA5, ERBB3, ATRX, PPIA, RIMS3, CEP152, C1orf50, HAS1, PXMP4, R3HDM1, YY1AP1, ITPR2, SH3TC2, BTBD7, KCNAB2, KLHL12, SCNN1G,
GRPEL1, TNFSF12, RBMX2, CCR4, HIBCH, FKBP1A, GALK2, CC2D1A, LRP3, COMP, NUP188, PAK2, CFAP74, HMGB3P1, STX17, DNAJB12, CCL25, EXOSC2, RPL13P5, IBA57, SMC3, SLC12A4, COQ6, OR52A1, MCF2L,
SPECC1L, GIT2, ZNF550, SARDH, COX10, COMT, KRCC1, EHMT2, FLJ11292, FARS2, FOXH1, LTBP1, MNAT1, ACAP1, BCL2L13, EBF2, CBLB, DEFA6, SULT1A1, NECAB3, KLF12, HEXA, CRY2, ZNF839, KCNQ1,
CAMK2A, GNRH1, MGRN1, MINDY3, PPP1R2, APOOL, ATP2C1, ITPKB, SLC30A3, GGA1, ZFR2, CPTP, ZNF529, KLK10, FGF4, KCNQ3, GPR75, CD47, FOXD2, ARHGAP44, LSM14A, CCR8, DAAM1, KPNA6, TLL2,
ARFRP1, TBCC, LOC100129250, MBTD1, EXOSC5, NUFIP1, ZNF362, ADAMTS6, HTR5A, PCDHA6, SAA3P, ETV7, EPHB2, H4C8, TAAR3P, GTF2H5, KCNJ14, GSTM4, HNRNPK, POLDIP2, TAS2R13, ZNF518A, PHLPP1, CLCN4, DPM3,
FASTKD4, TMEM80, ARR3, SPP1, PNLIP, UGT8, SIM2, GPC5, ATP5MC3, PSG11, UTF1, DCAF11, DNAJC11, RBBP9, MOAP1, RFXAP, ANP32A-IT1, GCDH, CD300A, MGC4859, TRPC4, UBR7, MTNAP1, ARAF, ZNF493,
SCGN, DCAF1, H2AC4, ZNF136, H2BC17, SHC3, ASIC3, DGKG, PRB3, SZRD1, PIN4, SH3BP2, CCDC102B, ITFG1, OLFM1, MSR1, CLCA1, IKBKG, TBX6, CBFA2T2, CBR1, NELFA, DOT1L, RAB4B, SPON1,
ZNF10, PKNOX1, NCKAP1L, NOD1, PKD2L1, TNS2, UBE2N, KLK8, C8orf33, DMWD, PRR5, L1TD1, BRF2, DPYSL4, SIPA1L1, STUM, SLC7A11, AKR1C4, MAGI1, TMEM87A, RPL17, IL33R, FOCAD, SEMA6D, HUWE1

Down-regulated or lower (300):
ABCA12, ABCF2, ABI3BP, ACR, ACSBG2, ACTN1, ADAM30, ADH7, AGO4, AKAP8L, AKR1B10, ALG6, ALX3, ALX4, ANAPC13, ANXA10, APC2, AR, ARHGAP1, ARHGEF28, ARSA, ART4, ATAD3A, ATP2B3, ATP6V0A2,
ATXN7L1, ATXN8OS, AVL9, B4GALT1, BAZ2A, BCAN, BLNK, BRD1, BUD31, C12orf43, C2CD5, C7, CADM4, CARD10, CCDC33, CCDC70, CCDC93, CCL2, CCNJ, CD5L, CD8B, CDC25B, CDT1, CDX4, CEP250,
CETN1, CHERP, CHRD, CHST10, CIB2, CIDEB, CINP, CKAP4, CLCN1, CLEC2D, CLEC4M, CMKLR2, CNOT9, COPS8, COX6C, CPNE1, CSNK1G1, CUTC, CYP2C9, DAO, DCAF6, DCHS2, DDX4, DGCR6L, DHRS12,
DRICH1, EDC4, EHD3, EIF1, ELAVL4, ENC1, EPHA2, EPM2A, ERBB2, ESS2, ETFDH, F12, F2RL3, FAM120C, FAM3A, FBXL15, FBXO21, FBXW10B, FCHSD2, FKBP10, FLJ11710, FMO6P, FNDC8, FOXL1, FRS2,
FUBP1, GABRA6, GBX1, GDPD2, GINS3, GLP1R, GNL1, GP5, GPR135, GPR22, GRB10, GVINP1, GZMK, HCG9, HCN2, HELLS, HIVEP2, HLA-DRB1, HMGN5, HMX1, HPF1, HPS4, HR, IARS2, IFNA17,
IFT38, IGH, IGHG1, IL13, IL1RN, INE1, IRAK3, ISG20L2, ITCH, ITPKC, JPH2, KCNA10, KCNIP1, KIF2A, KLK13, KRT32, KRT83, LCAT, LGALS4, LHX1, LHX5, LOC100287590, LOC100288594, LOC441601, LPAR4,
LYPLA2, LYZ, LZTR1, MAB21L4, MACROD1, MAU2, MBNL3, MED21, METTL25B, MGAT3, MICAL1, MICU1, MIIP, MLX, MMP7, MOS, MS4A2, MS4A5, MTHFR, MTHFSD, MTMR1, MTMR14, MUSK, MVD, MYL7,
MYOM2, NAT8B, NECTIN2, NELL2, NKX2-5, NKX2-8, NKX3-1, NKX6-1, NPFF, NR2F6, NRAS, NRXN2, NUDCD3, OGFOD3, OGFR, OR1F2P, OR7C1, OSGIN2, PAIP1, PAX1, PBX1, PCDHGB5, PDE4A, PDGFB, PI4K2A,
PIDD1, PIK3R2, PKD1, PKN2, POMP, POU3F3, PPFIA4, PPP1R2C, PRDM14, PRKACG, PRR14, PSMC3IP, PTGIS, PTMS, RANBP3, RARRES2, RASSF7, RBM48, RBX1, RIC8A, RIPK2, RNF19A, RNF40, RPH3A, RPL3,
RPL39, RPL3L, RPS6, RPS8, RWDD1, SAMD14, SBF1, SCCPDH, SCEL, SEC14L4, SECTM1, SERPINB5, SETD2, SFI1, SFXN1, SGCA, SGF29, SLC18A3, SLC22A13, SLC22A7, SLC25A4, SLC2A6, SLC2A9, SLC3A1, SLC5A6,
SLC6A11, SLC6A2, SLIRP, SMARCA4, SNX6, SPACA9, SPATA31C2, SPRR3, SRGAP3, SRRT, SSX5, SULT1C2, SYNGR3, TAPT1, TCL6, TDRD1, TESK1, TIMM44, TMEM243, TNFRSF21, TNR, TNS4, TOE1, TPR, TRAF3IP3,
TRAPPC8, TRBC2, TRIB2, TRMT61A, TRO, TRPV4, TRPV6, TYR, UBE2A, USP15, USP36, USP47, VAMP5, VGLL1, WFDC8, WIPF2, XCR1, YAF2, ZBBX, ZDHHC3, ZNF221, ZNF24, ZNF334, ZNF613, ZSWIM8

Gene set: EPHB2 knockdown 96h HT29
